CRCGN012_HEPG2_24H:C20
Homo sapiens, Harmonizome dataset Carcinogenome Chemical Perturbation Carcinogenicity Signatures

mitoxantrone 10.0 um perturbation at 24 h in HEPG2 (Carcinogenome)

Set type: small molecule perturbation
Association: gene-small molecule perturbation associations by differential expression of gene following small molecule perturbation
Measurement: gene expression by L1000 assay

Increased expression (1000):
PSMB10, TIMP2, NMU, H2BC21, RFNG, ITFG1, OXCT1, TENT4A, UBE2L6, MSRA, LCN2, NGRN, PPP1R13B, TESK1, FUT1, CAPN1, MCOLN1, IFNAR1, CIAO3, IL1B, ATP11B, SLC27A3, PLP2, MMP2, PTK2B,
DYNLT3, PTPN6, CHAC1, TSEN2, CDC45, DECR1, MINDY1, RAB21, SQOR, PLA2G4A, TERT, TRAPPC6A, LPAR2, LYN, HTRA1, ITGAE, IL10RB, UNC13A, LRPAP1, NR1H2, SOX2, TMEM109, NOTCH1, NPDC1, SOCS2,
EPN2, ARL4C, CXCR4, LAGE3, RSU1, BZW2, SMIM40, PRKX, PRCP, GPC1, TCEA2, DDX42, TLR3, IPO13, STK10, ARMCX4, GAA, GPR45, SGCB, MUC1, TSC22D3, PROZ, RTL8A, CYB561, PIK3CA,
MYL9, GHR, TMEM212, SH3BP5, H1-2, PRR15L, DNM1, EML3, FGFR2, CPSF4, CAV2, IQGAP1, RGCC, EDN1, CEBPD, H2BC9, ZBED2, MEST, BPHL, HSPB1, H2BC12, ST3GAL5, CTSD, HUNK, DYRK3,
SH3D19, ARNT2, LOC122526780, HPSE, FAABTP, MAMLD1, SLC16A2, NUCB2, FCHO1, NT5DC2, FAIM, VSX1, MYCN, SLITRK2, SNX7, SLC35A3, CAB39L, PCDHA9, TBX6, SORBS3, SBDS, TOMM34, RTL10, FAM246A, SFTPB,
CDH22, CYP2A13, FLT4, H2BC3, RBKS, GABRA3, POLH, S100A14, MTFR1, FBXL12, DNMT3A, UST, SLC15A3, GDI1, OPRK1, GRIK4, CYP26A1, NAA10, HAAO, H1-5, LSM6, SLC29A3, KCNA4, LDOC1, ST18,
ATG12, CACNG4, BHMT, RANBP17, EFR3B, PSMB9, H2AC7, STIMATE, DCUN1D4, NEU2, PSME3IP1, HAT1, CNPY3, UBQLN2, TMEM35B, DPH2, E2F2, XPNPEP3, EPHA3, NSDHL, PRKAG2, PACSIN1, ZNF362, PLCH2, H2BC5,
CCDC25, ABCC5, MAPK12, IL13RA1, PCDHGA8, LAMP3, ANO10, HOXB3, RAC2, NDST3, JAG2, GET1, CAV1, RPAP2, CPLX3, ICAM5, KCNJ5, MYOZ3, TMED9, ADGRG1, TAFAZZIN, ECH1, COL4A1, NIPAL3, MOB3B,
SHB, AOC1, NPHS1, WDR7, PLSCR1, SPATA7, DUOX1, SCRN3, AGER, TSPAN12, PTGS2, BORCS8, MAGI2, SULF1, ZNF710, TBC1D8B, HPCA, PLVAP, RPS6KA2, CDH6, TYROBP, CIAO2B, BCAP31, MAPK8IP2, DUSP4,
CTNND1, AP3S1, KIAA0319, FCN3, NKAIN1, ADGRD2, SH2D3A, AMOTL2, MYBL2, MPC2, CD200R1, PTCRA, TFAP2A, WNT7B, GFER, TMEM50A, SOX3, GPR162, HEMK2, IQCC, ADAM9, FGF12, IFT38, PSG2, SPTBN2,
CNPY4, PKD2L1, SLC2A11, MN1, SYP, MAPK9, LRRTM2, KCNJ2, DENND2D, FAM204A, VRTN, USP46, RAI14, TPM2, CRIM1, ARL3, PAPSS1, ELAC1, GNAT2, GFOD1, TRAP1, ABCG4, AP3B2, TEX13A, TSHR,
BUB1B, CCRL2, GSTZ1, CIB2, PSME2, ABLIM3, AQP9, ATP6V1F, EXOSC5, HSD17B10, CALCRL, IFT22, MECR, TEX11, GNL1, RPL39L, SLC26A4, NCS1, MEGF6, KLHL1, SPINT1, GADD45A, OS9, ULK1, RBM41,
CTNND2, RIN1, PTPN14, RNF170, TMEM40, P4HTM, CHKB, IL3RA, CZIB, LAP3, RPGRIP1L, LSR, GABRB1, FLT1, FZD1, DSE, ZNF135, CELF3, KCNIP2, STARD8, H2AJ, SDC3, SLC4A5, CLEC10A, PLCB3,
KCNAB3, DLK2, CACNA2D1, NMRK1, CETN3, WRNIP1, ANXA9, ACKR3, SLC6A9, GLI1, F8, HDAC9, SLC75A1, ZFR2, LGMN, DGCR6L, VGLL1, ZIC4, H2AC19, RPS5, MARCO, CHI3L1, BRINP1, SDF4, CORO1A,
TBXA2R, SARM1, CAPN9, KANK3, L2HGDH, RMDN3, ZNF395, GPR85, SEPTIN5, EXD3, FSTL4, CCDC30, CYP39A1, ADRA2B, PRMT8, GUK1, CYP2A6, RBMS2, KIF26B, MTMR1, ACADL, CD5L, APP, DENND1A, BID,
DFFB, HEBP1, SORCS3, SRD5A2, NCF2, ADGRF1, JCAD, MOCS1, CHST4, KCNAB1, FABP2, NT5E, KRT3, OPN1MW3, CUX2, ZNF205, SLC68A1, UPB1, HLX, ISG15, ALDH3A2, SLIT3, SLC30A4, CLCN1, SLC4A8,
DPYSL3, KIAA0408, ECM1, UFD1, OLR1, DHRS7, METTL2A, DSCC1, OR12D2, ALDH7A1, GRM5, GRN, RIDA, GBA3, PTPRB, TRIM11, IFT54, CD47, ZIM3, DBF4B, EPS8L1, ANGPTL3, RAMP2, SYNJ2BP, H1-4,
PTGIR, CD300A, VAMP7, ACKR5, RAB6B, RNF44, IKZF4, SNX13, ARHGAP22, DIO2, ASIC1, PCLO, GABRG3, CNTNAP3B, C5AR2, CEP152, EXD2, FSCN2, CYP2C8, SAMD14, NCAN, PGRMC1, LILRA4, PCDHGA10, GRHL2,
DFFA, DCUN1D2, ISYNA1, CASP10, ONECUT1, CRMP1, SLC1A3, CEMP1, HSF2BP, CD44, PTPN4, H2BC4, HAO2, CSPG4, GAD1, SPIN2A, PLA2G2F, MAP3K20, DHRS3, SCNN1A, GPR50, PGAP4, SCNN1D, OR7C2, ALK,
ZC4H2, SHC3, KIRREL1, ARHGEF4, SFT2D2, CERS2, KAT2B, MTERF4, AKR1A1, MAGEA8, PECAM1, SLC28A1, PARP6, GAS6, ARHGEF16, TRAPPC14, CAMSAP2, STX4, PCDH17, MYL2, SH2B2, VEZT, PROP1, LPCAT4, CHPF,
CYP11B2, ABHD6, CHST1, BNC1, PPT1, HEG1, ARL2BP, PTPRK, CDH10, KCNMB4, HIF3A, GABRD, NUCB1, GPR87, SIRT5, ZFP36, ZNF532, DPF1, CYP4A11, PSMD9, APBB3, SLCO2A1, H2BC15, SEMA4F, PKMYT1,
FCGR2B, TCEANC2, NAGA, ERVMER34-1, DBN1, SPAG8, SNAP29, PTPRF, TSPAN7, ST8SIA3, MEIS2, ARPC2, NDUFA7, TMEM14B, CETN2, TPMT, DGKB, TOP6BL, XRCC3, PHACTR1, POLR1B, KCND3, ZNF124, CHRNA10, SSTR4,
DMTF1, PRSS12, RECQL4, ALOXE3, CHRNG, SMAD6, CALCR, IL1A, AIPL1, ADRA2C, GDF2, GFUS, ADIRF, MCUR1, COLEC10, RBFA, PADI1, FGF5, TMSB4Y, SLC16A8, METTL8, THAP10, FBXO40, MAPK11, LAMC2,
NRP1, PSG7, CNGB3, HOXA3, SLC25A14, SORBS1, LGI2, MYBL1, KCNF1, PHF13, RUSF1, GPM6A, AMPD2, GJB5, RBPJL, TANC2, AJAP1, SNPH, PRSS16, DOCK3, GPALPP1, ADCY9, POU6F1, SRI, PARP8,
CREG1, VPS8, DOCK5, DGCR2, HTR6, G6PC2, ANXA4, PRDM9, KCNS3, SLC17A1, APOBR, CYSLTR1, GP9, TUSC3, HCK, HSPBAP1, NKX6-1, DAGLA, H4C15, FPR3, PLXNA3, MMRN2, PRAMEF10, GDAP2, HADH,
CC2D1A, PRRG4, DNASE1L1, CD320, EHHADH, NR1I3, WASF3, FGF23, H1-3, HS3ST3A1, SNRPD3, PTMS, CLDN14, CLTB, DDX41, SPEG, DYNC1I1, BTBD7, NLGN1, WASHC5, RB1, ARRB2, TMEM63A, TNFRSF13B, GPR153,
PODXL2, SLC22A4, CYP4F11, CATSPERH, CBLN1, ACKR2, PLPPR4, MYCL, THSD4, TBX5, GPRIN2, SLC9A3, FKBP4, PPIP5K1, ERAP2, LUZP2, TEK, PAFAH2, DBT, CALM3, IMPACT, TBX4, ARHGEF9, KL, RPS6KA6,
PDE5A, OR2C1, DIPK1A, GNAL, TAGLN3, NECAP1, CRYBG2, NHERF2, HTATSF1, FBXW4, H2AC6, RGS20, CRELD1, TPGS2, SPTLC3, GSTO1, AMELY, CPLANE1, FCER1G, CD9, S100A5, FRAS1, CACNB3, LPAR3, FMO4,
CYP4B1, RPA4, GPR176, SEMA3F, NPHP1, SHC2, GRIA4, LRRK1, NAXE, GPLD1, SIGLEC6, TMEM14A, RAB11FIP2, TFDP2, CFAP69, RALYL, IVNS1ABP, CENPI, XRCC1, CTSO, CERS6, LY6H, CDHR5, CSGALNACT2, KIR2DL5A,
KCNB1, LRRTM4, EID1, NPRL2, EPAS1, SLC7A10, CSF3R, LILRB4, CCDC85B, RIPPLY2-CYB5R4, EXTL3, SLC15A1, VEGFA, PLPBP, KATNBL1, GEMIN7, TAS2R9, MAN2B1, TNFRSF6B, MICAL1, ZNF248, DCC, SEMA3E, VAV1, SIX3,
PCYOX1, CREB3L2, CNTN5, ZNG1A, UIMC1, CUBN, IGSF6, PCDHB11, ANO2, FSHB, RANBP1, MGAT4C, CDK3, CYP2B6, NDUFAF5, NDUFB5, RFX3, POU2F3, B3GALT2, HIRIP3, H2BC6, CA10, TMCC1, ZHX3, VSIG10,
NKX2-1, ANGPTL2, CELSR2, PRKCE, SLC10A1, PCDHGB5, TBC1D30, MRC2, SCG3, ATP2C1, GRIN2B, TXNDC15, PLEKHG6, ADGRL1, CLBA1, FAT4, TRPC4, NTSR1, KIAA1614, LRAT, OTUD7B, YIPF4, ADIPOR1, PODNL1, GATAD1,
PTPRC, C3AR1, DDN, FIS1, RAB3IL1, MASP1, SLC34A2, FABP6, NXPH4, ENPEP, CHRNB4, ERMAP, FCRLB, CLEC4A, FEZF2, KATNIP, OSGIN2, REC8, AIFM2, NOX5, NTRK3, GLYAT, OLIG2, SOX18, TRIM46,
SALL2, BIRC7, GRIN2C, TGM3, GPR161, DGKA, RUFY1, PREPL, MOGAT3, ACAD10, TASL, CCDC71, UGT8, ZNF154, TRPV6, KCNA10, GNG10, CD1E, CRABP2, NMBR, CCDC33, TRHR, PSG4, CD1D, IQCK,
IDS, PCDHGA11, VAMP3, SUSD4, PHKG2, RBX1, OPCML, KCNK10, GJA8, TIMM50, GBX2, ZNF500, CYP2J2, RXYLT1, SLC17A5, DGKH, CCDC144A, YWHAZ, H2BC17, XRCC2, HECW1, NOL3, H3C7, UGGT2, TLX1,
VN1R1, NCF1, SLC5A4, PECR, TIMELESS, FOXH1, NABP1, RNF103-CHMP3, MAPK4, NRXN3, RIMBP2, TBX1, UTS2, DPH5, ERC1, MAN1A2, ESM1, EIF2B3, TRO, PYDC1, SCGB1A1, TMBIM1, KRTAP5-3, PPP1R7, MSR1,
STRADA, CMKLR1, COX16, ARHGAP4, RADX, RTN4, ANXA1, SLC24A3, SCN9A, B4GALT2, GPRASP1, NDUFA5, DNAH6, PSG9, DRD2, KIR3DL1, ZIC3, PCSK2, KCNJ15, CYP26B1, TRPC7, EEF1AKMT4-ECE2, BTBD8, PGK1, PCDHA2,
TAS2R4, FOLR3, TMEM35A, YEATS2, TFDP3, PRSS22, SLC27A6, AMN, POU3F4, SRD5A3, CYP1A2, ACVRL1, CGB8, PLAAT1, ADAMTS8, MYO16, RAB31, ABCB11, ALCAM, PGAP1, HAO1, FAM114A2, KCNIP1, PRKCI, ARID3B,
GABRR1, DELE1, SLC18A3, SLC5A7, CMC4, CACNA1C, HSFX2, IL5RA, B4GALT7, VPS52, MYF5, MYCBP, EYA1, KCND2, ASMT, GTF2F2, RLN2, CCL2, RNF128, ST7L, GRAMD1C, DDX25, H2AC11, PTAFR, VSIG4,
MMP13, TAPBP, ARHGEF15, FUT3, PCDH1, B4GALNT1, KCNMB3, CA4, SLC17A4, ABCD3, DRAM1, PSG5, TBC1D2, NLGN3, FKBP6, TCIRG1, THSD1, CISH, PRKRA, RRAGB, ADGRE5, CFH, ARMCX5-GPRASP2, NALF2, CUEDC1

Decreased expression (655):
NFKBIA, PUF60, CASP3, TIMM9, MYC, TXLNA, FASTKD5, HERPUD1, IER3, CDK7, IARS2, ARFIP2, CEBPA, LDHD, KEAP1, CDKN1B, C2CD5, EAPP, SUV39H1, THAP11, ADO, RPP38, PPP2R3C, UBE3C, TCERG1,
SACM1L, RFC2, CLPX, ABCF3, ABL1, MELK, BLCAP, ATP1B1, DNM1L, CLTC, CASC3, TRIB1, INPP1, SLC35F2, ZW10, DUSP6, CDC20, CCNA2, SLC7A5, PLK1, JMJD6, SCAF8, FHL2, ZDHHC6, PIK3R4,
GDF15, SCAND1, TOP2A, KDM3A, MAP3K4, FAT1, RNASE7, TATDN2, ZBTB35, DNAJB1, USP1, ATMIN, MRPS2, ZMIZ1, LBR, KLHL21, GNAS, NUP85, CTR9, GLOD4, TLE1, AAR2, IBTK, CAB39, RNMT,
DHX29, NISCH, TXNRD1, FZD7, FOSL1, HMGCS1, VAPA, TBC1D4, POLE2, NCK1, TBPL1, AFG3L2, PCNA, UTP3, PIP4K2B, ANKRD10, CDKN2AIP, MGA, HSPA1A, CYTH1, NOLC1, ASCC3, EIF4ENIF1, SLC2A6, AKAP8,
PPP1R8, AARS1, HMOX1, CHERP, ST6GALNAC2, MRPL12, MSH6, USP22, MAT2A, CGRRF1, NRBF2, ID2, AXIN1, AURKA, TOMM70, GPATCH8, COPB1, CDC25B, ADNP, SPAG4, KHDC4, BLVRA, ZNF146, RIOX1, IER2,
WDR82, HSD17B11, TMEM11, HMGCR, KDM5A, VPS26A, SUZ12, ERBB2, TBP, ZBTB11, MRPL18, BCOR, CNDP2, TEFM, MSL1, ZNF518A, TFB2M, ZBTB24, FAM53C, MPHOSPH10, CTCF, TWF2, NUP62, MAPK6, ICAM3,
RNPS1, PRPF38B, NUP98, GGNBP2, IDI1, DDX10, HLA-DMA, TRAPPC3, ACBD3, BTBD3, MRM3, MRPL16, MRPS35, FRAT2, GOLPH3, PSMD3, MAPK1IP1L, SCRIB, RGS2, ZNF207, PSMG2, PEG10, SUCO, YTHDF3, DDX28,
RPS6KC1, TOP2B, RNF38, CEP76, SSUH2, WEE1, SESN1, ARID4B, VPS4B, DDIT4, SHOC2, SIX1, PPP1CC, EMC8, PLEKHJ1, NUP43, SMIM10L1, FBXO34, IST1, CDPF1, ARID5B, RHOF, TIMM13, MRPS17, WDR37,
ZNF281, NAA15, THAP12, MVP, PSMG1, MTO1, CHKA, DLAT, SMNDC1, DENR, TERF2IP, YTHDF2, RBM14-RBM4, CSTF1, TRIB3, LTF, TASOR2, ZCCHC8, SEPHS2, CDC6, EEIG1, IQGAP2, KRT10, WTAP, NOL8,
NCOA6, SMC4, CAPN7, MRPL46, TCP1, SRRD, DBF4, PLAGL2, ESF1, CEBPG, DHRS11, NUBP2, SEC16A, MEX3C, MIS18BP1, PNRC2, PUM2, LAMTOR3, CBLL1, TRIAP1, C5, TTC4, TCTN1, MFAP1, SPATA2,
NPLOC4, ZZZ3, MLEC, COA3, TMEM185B, SPRY2, TNFRSF1A, PUM1, SNIP1, RLF, U2SURP, SLC25A44, AKAP17A, RBM7, IPO7, EXOSC9, KIN, RBM12, CDK1, PTER, RNF4, ABT1, PTCD3, RBM39, CAAP1,
SMG8, GTF3C4, THUMPD1, UQCRFS1, TFIP11, ABCE1, PSRC1, SEC24B, PLP1, RABGEF1, TMEM115, KIF13B, VGLL4, ZNHIT3, GTPBP6, NAP1L4, MARCKSL1, SIRT1, SDAD1, VTA1, IMPA1, ZNF263, UTP18, PVALB, RAB22A,
TESC, CKAP5, UGDH, NELFB, ARCN1, UTP11, EPS15, COCH, SS18L2, SNUPN, NDUFV2, SRSF2, FEM1B, TSPYL1, ANKRD17, PRUNE1, AATF, POLR3E, RESF1, CENPN, RSRC2, LDHA, SRSF3, LARS2, ZNF7,
PPM1D, NOP2, GCNT3, ASXL1, SLC19A2, TIMM10B, SF3A1, SPPL2A, IL16, EIF3B, NCBP3, MUL1, NKAPD1, MAK16, CCDC86, MCM10, ETFB, GPATCH1, YTHDF1, GEMIN2, SLC5A6, ZC3H11B, ADAM10, TBL1X, FNBP4,
YRDC, LANCL2, ARPC5L, IGF2BP2, SDHAF1, DIABLO, SBNO1, CEP192, NOC3L, TOB1, EGR1, CX3CR1, DHX15, PTGDS, CHEK2, ZNF212, UBP1, COQ10B, WDR43, UQCR10, SPDEF, SYNGR2, CRY1, NRIP1, BCL10,
DHRS2, OAT, MED24, UTP20, ZBTB25, RAB9A, ARHGEF3, TRPC4AP, ELF2, RNF139, SPDL1, TSSC4, ZMPSTE24, TRIM68, SQSTM1, CDC123, TM9SF2, TLCD3A, AMDHD2, MID1IP1, GAR1, GNE, PMPCA, RPL36AL, FNBP1,
TNFRSF21, COASY, DLGAP5, POU2AF1, URB2, EDC4, PDCD2, IGHMBP2, AK6, RELB, ERAL1, NPEPPS, DNAAF2, CHMP7, MPHOSPH6, ELOA, PPRC1, TBC1D3G, RRP1B, TSNAX, PSMD7, F2RL1, RPS6KA1, CDK6, CHSY1,
IFRD2, PKIG, GCC1, CDK2AP2, UAP1, RALGAPB, LTN1, CEMIP2, PPP4R3B, DCPH1, HHEX, METTL13, FBL, SLIRP, SMAP1, CHMP6, ZNF672, TENT5C, UBA3, CWC25, PELO, GRPEL1, MOGAT2, MYLK, SMC3,
CCDC59, PCM1, HAPSTR1, PHF10, UBE4A, CANT1, S100B, CMC2, CASP7, LARP4, SLC25A46, ATF4, SPINK2, DHX8, DCP2, MYBPC1, RANBP2, LRRC47, SOAT2, HMGXB4, GYS1, PIM2, HMG20B, CDKN1C, HNRNPDL,
GRWD1, GPATCH3, HDAC1, MRPS22, GEMIN4, ING3, RRAGA, SYNRG, ATF5, TFB1M, ODF2, SLBP, AGMAT, POM121C, STIP1, TMEM186, ASH2L, SKIC2, RBM28, CTDSP1, RPL36, CARM1, ALG6, GPC3, ZNF106,
SEH1L, CSTF3, ZFPM1, NDUFS2, MOB4, MRFAP1L1, ZDHHC7, RIOK2, UBB, UBA2, GNL3, SEC23IP, SYNM, ZBED5, ARID4A, PSMC6, SEC23A, GMFB, PTS, MKRN2, MRPS27, TRAPPC4, NPTN, DNMT3B, ILK,
DLK1, ZNHIT6, HSPA1L, NDUFAF4, ARFGEF2, PSMD6, RPP25, KLHDC2, SRP54, SF1, CUL1, LOC128031832, TRIM26, SFSWAP, CENPT, CHMP1A, GALK1, MARCHF7, CGGBP1, NPR2, SNRNP40, PRKCD, CCNB2, EBNA1BP2, RNF220,
SETX, AP5M1, CD164, BICRAL, SLC4A1AP, TMPO, BRD3, HOXA5, KDM5B, IGFBP4, TUFM, MKNK2, SEPTIN9, NOP56, SAV1, PTP4A2, EML4, TMEM97, BRCA1, GPKOW, ASF1A, S100PBP, RPS6KA3, SDHD, RBM25,
NCAPH, PDCD6IP, CRNKL1, PTGES3, DAG1, ORAI3, MSL2, UBAP1, PRPF18, YTHDC1, WSB2, TFE3, KDM2A, BIRC2, PEBP1, TPX2, CHST11, ENOPH1, HSPA2, GABPB1, ZFX, FBXO11, RHOG, RTRAF, ABRAXAS2,
ZNF586, EIF2AK3, KANSL2, WAPL, DLST, MICU2, NUP153, EPB41L2, NFS1, RAB5IF, SLC3A2, NARS1, COL9A3, GAS7, PDS5A, IRF2, GCH1, MED21, RBM6, HNRNPH2, TPR, GTF2A2, MPC1, SMAD1, RBCK1,
BRIX1, UPF2, MACF1, PPP3CB, CRLF3, NSMF, DNAJC4, CTSA, CHL1, USP33, PES1, UBC, RBBP4, POLA1, VCPKMT, SMAD7, PSMA1, USP9X, UBE2S, TFAM, RBM15, CH25H, TSC1, SETD1B, SOX4,
BANP, MDC1, PDF, HCFC2, FBXO28
